Hdac6 KO mouse GSE27896 sample 559
Mus musculus, Enrichr library Gene Perturbations from GEO

Study: GSE27896
Set type: genes differentially expressed after knockdown, knockout, mutation or overexpression of the named gene
Resource: http://www.ncbi.nlm.nih.gov/geo/

Up-regulated or higher (274):
Maneal, Dnaaf4, Trat1, F2r, Hyi, Greb1, Ccr9, Islr, Fam241b, Gpr83, Atp8a2, Adcy6, Gadd45a, Ackr3, Cth, Irf6, Akr1c13, Rps19, Stx2, Zbtb16, Prl7c1, Rasgrf2, Adamdec1, Tfcp2, Zfp94,
S1pr1, Hepacam2, Satb1, Cd160, Itln1, Rpl39l, Il6, Tbx21, Ccr2, Gpr34, Ltk, Lmo4, Clec10a, Clec16a, Baiap3, Pkp4, Tmem87a, Tmtc4, Dnajc12, Nup98, Esd, Ywhaz, 2610524H06Rik, Pttg1, Cd180,
Trub2, Nudcd3, Dph5, Trf, Ifitm10, Enoph1, Cirbp, Afp, Xlr3b, Lyst, Msi1, Klra17, Tgds, Tceal8, Sptssa, Tnfrsf14, S1pr5, Smim48, Dzip1, Trim13, Slc25a37, Cyp39a1, Arap3, Slc5a6, Cygb,
Nedd4, Soat2, Hebp1, Il17rb, Gbp2b, Gab3, Id2, Acacb, Als2cl, Capn3, Emp1, Chdh, Zfp991, Ehd3, Ltf, Zfp521, Hdac6, Ramp1, Sord, Bik, Pla2g4f, Acss2, Mxra8, Rps4l, Rida,
Hhex, Zan, Tktl1, Syne2, Cd8b1, Rasl11b, Adh1, Ngp, Polr3f, Paqr4, Ctla2a, Ift57, Gdpd3, Cyp11a1, Akr1c12, Gnb4, Eno2, Gm568, Gzma, Dph1, Adat2, Stard4, Tspo, Spice1, Lcn2,
Saxo6, Eya2, Crim1, Hal, Vps39, Spib, Padi2, GM6453, Rab17, Arxes2, Ntn4, Fbxo17, Pnpla6, Chn2, Cd1d2, Lats1, Cd19, Kat2b, Tmem230, Rab4a, Tmem80, Cxcr6, Pstpip2, Cripto, Nelfa,
Inafm2, Ctse, Mtss1, Cpne6, Appl2, Asns, Rgcc, Ehd4, Trgv4, Nnt, Tdrp, Cnr2, Trgv1, Il7r, Taf7, Ifi44, Bpifa2, Slc20a1, Erbb2, Flt3l, Timmdc1, S100a9, Il5ra, A630038E17Rik, Dmbt1,
Coq4, Alox8, Tyro3, Fcrl1, Dennd4c, St6galnac1, AA408650, Cap2, Sgk3, Lysmd2, Ift70b, 2610005L07Rik, Ctsl, Elovl7, Marchf7, Plxnd1, Klra3, Camp, Tm6sf1, Cldn10, Lyz2, Ier3, Acad10, Gm19980, Med14,
S100a8, Esm1, Mitf, Kctd12, Zfp40, Adm, Mgst1, Gpr180, Egln3, Itm2a, Gm4983, Aqp9, Eif2s3y, Cers4, Ms4a1, Mtrr, Trgv3, Fcgr3, Cap1, Lypd1, Dnajc3, Gabrr2, Bckdhb, Ntng2, Lyplal1,
Lrrc23, Cry1, Fasl, Ca11, Parp16, Nmrk1, H1f4, Sgk1, Prl2c2, Prickle1, H2-Ab1, St3gal6, Snx30, Clybl, Slc27a4, Art2a, Rnd3, Tex11, Ifi44l, Prkd3, Lgalsl, St6galnac2, Zfp39, Apoe, Tspyl4,
6820431F20Rik, Dusp6, Pheta2, Tmco6, Wls, Qpct, Id1, Bex1, Cd200, Frrs1, Snhg16, Blk, Il4, H2-DMb2, Cox6b2, Hypk, Bmp4, Hck, BC018473, Arl4c, Rwdd3, Sult5a1, Rpe65, H2ac25

Down-regulated or lower (326):
1200016E24RIK, 1810009J06Rik, 2810002D19Rik, 6430706D22Rik, A930012N16Rik, Abcb1a, Abhd1, Abhd14a, Abhd14b, Actg2, Acvrl1, Adi1, Agr3, Ahr, Aldh1a2, Amdhd1, Angptl2, Angptl8, Ankrd33b, Ano1, Anxa3, Aopep, Apobec2, Apobec3, Areg,
Arhgap31, Arhgef10, Art3, Ass1, Atm, Atxn7l1, Axl, Bach2, Bag3, Batf3, BC094435, BC147527, Bcam, Bcl2l14, Bcl3, Birc5, Bmp7, Bub1b, C3, Ca9, Cacna1s, Cacnb3, Casp1, Casp3, Casp4,
Cbx6, Cbx7, Ccdc117, Ccl25, Ccnb1ip1, Ccne2, Ccr8, Ccrl2, Cd300ld, Cd5l, Cd96, Cdc50b, Cdcp1, Cdk1, Cebpa, Cela1, Ces2c, Chn1, Chst2, Ckap4, Clic4, Clta, Clu, Cma1, Coch,
Coro2b, Cox6a2, Cpa3, Cpe, Csprs, Cst6, Cst7, Cxcl10, Cxcl16, Cxcl2, Cxcr4, Cxcr5, Cyfip1, Cyp4f18, D430019H16Rik, Ddit4, Decr1, Derl3, Dhrs7, Dnah8, Dnaja1, Dnajb1, Dnajb4, Dnph1, Dntt,
E2f8, Ecel1, Edem1, Eea1, Egr2, Eif2ak2, Epb41l4a, Eps8l1, Epsti1, Etv2, F2rl1, Fhdc1, Fkbp4, Rgs16, Ggh, Glo1, Glrx, Gm2682, Gm2897, Gm3373, Gm3579, Gm7536, Gpm6b, Grhl1, Grn,
Gzmb, Gzmk, H2-Q10, H2-Q6, H4c2, Haus3, Hey1, Hjurp, Hmgn3, Hspa1a, Hspa1b, Hspb1, Hsph1, Hunk, Ier5l, Ifi209, Ifit1, Ifitm2, Igh-VJ558, Ighg, Ighg2b, Ighm, Ighv1-72, Igk, Igk-V21,
Igkv12-46, Igkv4-55, Igkv4-72, Igkv5-39, Igkv6-14, Igkv6-15, Igkv6-20, Igkv6-25, Igkv8-30, Iigp1, Il10, Il1r2, Il21, Irak4, Irgm2, Isg15, Jak3, Jchain, Kcnj15, Khdc1a, Kif13a, Klhl42, Krt36, Lad1, Lag3,
Lclat1, Ldlrad4, Lilrb4a, Litaf, LOC100504128, LOC100505009, LOC433053, LOC544903, LOC640746, Lpin1, Lta4h, Luc7l3, Ly6a, Lynx1, Manf, Marcksl1, Marveld2, Mcm6, Mcpt4, Mcub, Mela, Mga, Mlh1, Mmd, Mmp9,
Mns1, Mst1, Mt1, Mtmr9, Mx1, Myh3, Nab2, Naip2, Naip5, Naip6, Nav2, Ncmap, Nfatc1, Nfil3, Nherf4, Nlrx1, Nmnat3, Nrbp2, Nrp1, Nt5e, Nuf2, Oas2, Oas3, Oasl2, Oip5os1,
Oxr1, Parp12, Parp3, Pclaf, Pcnp, Pdcd1, Pdcd1lg2, Pdzrn3, Penk, Pglyrp1, Pik3r4, Pla2g4b, Plin2, Pmaip1, Poglut2, Pou2f2, Ppcdc, Prg2, Ptger2, Ptgir, Pycr1, Rab20, Rab6b, Rapgef3, Rbm38,
Rec8, Reln, Rin2, Rnf123, Rnpep, Rrm2, Rsad2, Rsrp1, Ryr1, Scin, Sdc1, Sdcbp2, Selenom, Serpina3g, Serpinc1, Serpinf1, Spp1, Sh3gl3, Slc15a3, Slc16a3, Slc24a3, Slc28a2, Slc7a10, Slc7a3, Slfn2,
Slpi, Smg6, Socs3, Xdh, Sostdc1, Src, Stfa3, Stk25, Stk32c, Sts, Susd2, Syce2, Tanc1, Tbcel, Tbx6, Tcstv3, Tex52, Tgfb1i1, Tgm2, Thbd, Tjp2, Tlcd2, Tmbim1, Tmem176a, Tmem176b,
Tmem68, Tnfrsf17, Tnfsf9, Trim12a, Trim30a, Trim30d, Trim34a, Trip6, Tspan13, Ttc39b, Ttf1, Ttn, Txndc5, Ube2c, Ube2l6, Usp18, Vpreb3, Zbp1, Zbtb8a, Zfp120, Zfp703, Zfp93, Zfp937, Zfr, Zmynd10,
Zscan5b
